Genes Down-Regulated In The Liver Of zQ175 KI Mice Vs WT GSE123657
Mus musculus, Enrichr library HDSigDB Mouse 2021

Study: GSE123657
Set type: gene signatures collected for Huntington's disease research
Resource: https://www.hdinhd.org/

Genes (15):
Chsy3, Cipc, Csrnp1, Fos, Hspb1, Htt, Itga7, Lztfl1, Ogfr, Pim3, Serinc2, Sertad3, Slc16a6, Slc22a5, Slc7a5
